CPC012 HA1E 6H-BRD-K95976153-10.0
Homo sapiens, Enrichr library LINCS L1000 Chem Pert

Set type: genes differentially expressed after treatment with a drug or compound
Resource: https://clue.io/

Up-regulated or higher (49):
- ABI2 (abl interactor 2)
- AFF1 (ALF transcription elongation factor 1)
- AGRN (agrin)
- ARHGAP28 (Rho GTPase activating protein 28)
- ARHGAP33 (Rho GTPase activating protein 33)
- ATP6V0E1 (ATPase H+ transporting V0 subunit e1)
- CCDC15 (coiled-coil domain containing 15)
- CD44 (CD44 molecule (IN blood group))
- CEP104 (centrosomal protein 104)
- CEP76 (centrosomal protein 76)
- CHMP3 (charged multivesicular body protein 3)
- CMAS (cytidine monophosphate N-acetylneuraminic acid synthetase)
- COPZ2 (coat protein complex I subunit zeta 2)
- CXCL2 (C-X-C motif chemokine ligand 2)
- CXCR4 (C-X-C motif chemokine receptor 4)
- DAP (death associated protein)
- DCAF11 (DDB1 and CUL4 associated factor 11)
- DNMT1 (DNA methyltransferase 1)
- DTL (denticleless E3 ubiquitin protein ligase adapter)
- ELF5 (E74 like ETS transcription factor 5)
- ENTREP3 (endosomal transmembrane epsin interactor 3)
- FAM149B1 (family with sequence similarity 149 member B1)
- FOXM1 (forkhead box M1)
- GAPDH (glyceraldehyde-3-phosphate dehydrogenase)
- GRIK1 (glutamate ionotropic receptor kainate type subunit 1)
- GYS1 (glycogen synthase 1)
- HBB (hemoglobin subunit beta)
- IGFBP1 (insulin like growth factor binding protein 1)
- IL27RA (interleukin 27 receptor subunit alpha)
- INF2 (inverted formin 2)
- ITGA4 (integrin subunit alpha 4)
- KHDRBS2 (KH RNA binding domain containing, signal transduction associated 2)
- KHDRBS3 (KH RNA binding domain containing, signal transduction associated 3)
- LASP1 (LIM and SH3 protein 1)
- LEPR (leptin receptor)
- MARS1 (methionyl-tRNA synthetase 1)
- MLEC (malectin)
- MTCL1 (microtubule crosslinking factor 1)
- NEU2 (neuraminidase 2)
- NOTCH1 (notch receptor 1)
- PDK3 (pyruvate dehydrogenase kinase 3)
- PSG3 (pregnancy specific beta-1-glycoprotein 3)
- SFRP1 (secreted frizzled related protein 1)
- SLC27A3 (solute carrier family 27 member 3)
- SRCAP (Snf2 related CREBBP activator protein)
- TAOK1 (TAO kinase 1)
- TJAP1 (tight junction associated protein 1)
- TM2D3 (TM2 domain containing 3)
- ZNF355P (zinc finger protein 355, pseudogene)

Down-regulated or lower (36):
ASIC2, HMGCS1, ALMS1, ZNF79, ZNF787, EPRS1, FOXG1, PIN1, GYG2, ITGA8, DDX19A, BABAM2, ADCY2, ARHGAP25, MISP, CDKN2AIP, CACNB1, ATXN7L1, CCL18, ATG3, NUP133, RAI14, ZNHIT6, SPEN, GFPT1,
FPGS, CXCR3, ADM, RMC1, CCDC88A, DIMT1, HLA-DRA, CDH4, FAM234B, AOX1, OPLAH
